Organism: Homo sapiens
Source: Enrichr library LINCS L1000 Chem Pert
Set type: genes differentially expressed after treatment with a drug or compound
Resource: https://clue.io/

Up-regulated or higher (17):
- ACO2 (aconitase 2)
- ACVR1B (activin A receptor type 1B)
- AGRN (agrin)
- AKAP13 (A-kinase anchoring protein 13)
- ANGPT2 (angiopoietin 2)
- ARID4B (AT-rich interaction domain 4B)
- BMP3 (bone morphogenetic protein 3)
- CCDC144A (coiled-coil domain containing 144A)
- CCL5 (C-C motif chemokine ligand 5)
- CENPN (centromere protein N)
- COL11A1 (collagen type XI alpha 1 chain)
- DPF2 (double PHD fingers 2)
- FGFR3 (fibroblast growth factor receptor 3)
- IL6ST (interleukin 6 cytokine family signal transducer)
- ITFG2 (integrin alpha FG-GAP repeat containing 2)
- NRF1 (nuclear respiratory factor 1)
- WASHC3 (WASH complex subunit 3)

Down-regulated or lower (11):
- ALX3 (ALX homeobox 3)
- APOC4 (apolipoprotein C4)
- ASGR2 (asialoglycoprotein receptor 2)
- BRCA2 (BRCA2 DNA repair associated)
- CASP1 (caspase 1)
- CLTB (clathrin light chain B)
- DHRS2 (dehydrogenase/reductase 2)
- MBD3 (methyl-CpG binding domain protein 3)
- NR3C1 (nuclear receptor subfamily 3 group C member 1)
- ZSCAN18 (zinc finger and SCAN domain containing 18)
- ZSCAN2 (zinc finger and SCAN domain containing 2)

Set: CPC013 PC3 6H-BRD-K96433222-10.0
